Silenced gene: C1orf74
Species: Homo sapiens
Database: CM4AI KOLF21J CRISPRi Gene Perturbation Atlas, Harmonizome

Up-regulated genes (243):
SMDT1, SPAG8, CHRNA1, TMC8, BHMT2, CSTF3, PAX6, GIMAP4, DEFB1, IRF2BP2, SENP6, DOK2, PLD2, NDUFB3, BTG4, LRRC56, GALNT15, LMX1A, NLRP8, IARS2, SPMAP1, SLC26A1, GABRA4, TSLIG2, BRDT,
TLDC2, RPE65, RPEL1, ANKRD34A, MUC5B, C2orf80, ENTPD8, MYL3, MCF2L2, CFAP74, MYBPHL, C8orf89, MMP26, IFI35, AVP, KLLN, PNKD, EFEMP1, MYL4, KLRF1, KRTAP5-11, SMPD3, CXCR4, ZNF597, TIMP4,
CXCL2, EDC3, ZNF195, C10orf95, CES1, VPS33B, TSR1, CDKN2A, PNMA6F, AZIN2, TEX29, DNAJB7, NOD2, SLC22A9, GKAP1, ZEB2, PSKH2, HLA-DQB2, LCT, TACC2, HEPACAM, RFPL3, STAR, OR2AG2, CPA4,
TREML1, KIF12, ARMCX5-GPRASP2, MT1A, SP5, DAPL1, TLR8, CATSPERT, IQCF1, NCBP2AS2, FMC1, PI16, VWA3A, AMN, ASB5, GBX2, PTGER4, FAM228A, YTHDC2, KLF5, CHRFAM7A, OVGP1, SCNN1B, NEUROD4, OR52N2,
MED27, ERICH6B, NT5C, MYOM3, ZNF622, ZNF316, KCNK15, COX7A2, AKR7L, HRH1, OR56B1, IGFL3, GPR52, RIMBP3, ARHGAP11B, MAG, LRRN4CL, SPATA4, BCO1, ASB15, PPTC7, ATOH1, PLVAP, KCNJ15, NWD1,
SRPX2, ARSH, NTRK2, TMEM207, SYCP2, THY1, CBY2, DDX39B, SCGB1A1, PLET1, CCT8L2, GAS2L2, SLC12A2, VWA5B2, VMA22, ECM1, COL24A1, TRPV2, TRPM8, TMEM126B, CAVIN3, DES, MEIS1, ID4, GRAP2,
NLRP1, DMRTC1, IL36G, KLF1, OAS1, SUGT1, MAPK11, GRAPL, BTN1A1, ST6GALNAC1, DYDC1, IGFBP2, MRPL28, ZNF35, OR9H1, GABRR1, TUBB8, PGAP4, LEKR1, GATA6, ISM2, CFAP65, FGF7, MAS1, IGLL1,
PLD5, TSPYL6, MUC20, TGM2, IL27, NFATC2, CD300LG, MYO9B, OR13A1, ENPP7, OOSP1, SLX1A, LY6G6C, WFDC6, SIGLEC5, ISL2, ARR3, OR6F1, F2RL2, MS4A1, TRIM74, KCNA3, ALOX5AP, TF, NECTIN4,
URM1, SGCA, TG, SLC51B, ALX4, PDLIM5, BTNL9, KRT24, RSPH10B, FNBP1L, SMIM43, HPR, CYP26A1, SAMD11, OR52P1, GOLM1, ELL2, CDCP2, ADAMTSL5, DNAH8, POU2AF3, CBX1, ITGAD, H2BC1, VGLL2,
NKD2, APOH, NPIPA8, OR2AG1, MRPS34, C3orf80, FKBP1A, COX20, CSAG3, PTK6, FPR1, PLA1A, EIF4E1B, FOXI2, SPAG17, OR52I2, GPR12, SP6
